ZIC5 (DataSet_01_285)
Homo sapiens, KnockTF

Method: differential expression after knockdown or knockout of a transcription factor or cofactor; direction is not given

Most changed genes, in the source's order (500):
CCN1, DKK1, KRCC1, GSPT1, CXCL1, ANKRD1, PHB2, ZDHHC20, C1QBP, NUAK1, MYLK, PTX3, PON2, MPZL3, UHMK1, RAB11FIP4, APOO, CLDN1, SLC39A12, LOC152225, LBH, AMMECR1, EGR3, ENAH, NCEH1,
CHAC1, ABCB5, NIPSNAP3A, SESN3, INPP5A, NTN4, PCTP, FBXO6, TGFB1I1, PNMA2, OCRL, PEA15, GPAM, ZNF362, LRGUK, FCGR2B, GPN2, CHL1, HTR2C, MMP8, CLDN12, CCNC, GPR160, TMEM98, PDGFD,
ITGA4, CD151, CABLES2, AMOTL2, SLAMF9, DENND1B, ST6GALNAC3, ASH2L, GLIPR1, TXK, ARL6IP6, CHN2, PGM2, NUPR1, TNFAIP6, ALDH1A3, DNASE2B, SCML4, SNX17, CAVIN3, TENT5C, SLC35D2, DNAJC18, PIGZ, TUBB6,
E2F5, GPR85, SKP2, CTH, PACC1, KRT23, CPEB1, ERLIN2, CLDN14, SLC39A3, GNPNAT1, GPT2, VCAN, HMBS, PCLO, CARD6, WDR36, CBS, ITGA6, TRIB3, CCN2, CCR1, NAV3, FERMT2, SNX24,
PAQR3, SSPN, ITGB5, GPR19, CNN3, TGFBI, ABAT, ISM1, KLHL6, IL7R, CLTA, MAMDC2, SESN2, GALNT7, CXXC5, COL12A1, MSN, HNRNPUL1, DMD, BAZ2B, MBL2, VCL, PTPRF, EMX2, TRIM27,
ZC3HAV1L, SUCLG2, ZNF165, TMEM192, PHLDB2, SPART, PRUNE2, OR2C3, EGFEM1P, KBTBD11, GLRX, SMURF2, ABCG5, HHEX, LEF1, TPD52, FRK, ASB9, HRK, CASTOR1, CPNE2, MAL2, ERG28, PLEKHF1, PDZRN3,
DKK2, MTHFD2, MLC1, PIGV, CCNYL1, HSDL1, ATXN1, FAM167B, ULBP2, UBE2W, DDIT4, HHAT, ABCG2, ARCN1, OSMR, UCN2, BID, MATN3, FAM20B, OSBPL6, HOTAIR, DSTYK, FCGR2A, SPAG1, DOCK4,
VAT1L, PHGDH, RSAD1, PCK2, MAP3K20, ABHD2, WDR72, KIF3C, DCBLD1, HMG20A, GNG7, SLC16A6, NRTN, DEXI, E2F2, ZBTB4, MCAT, WNT5A, ARRDC3, NUCKS1, HMOX1, HOXA5, ATF4, ANXA1, CCDC9B,
RBM10, SHISA2, TOMM34, ZNF585B, EIF2S2, KRTAP1-5, CAV2, EFEMP1, C2CD2, ST8SIA4, WDR37, FUBP3, PLEKHA1, CADPS, FAM114A1, CTSO, CTNS, ACTG2, AUH, DNAJC6, TSPAN4, AOX1, TRIM6, SPRR2B, ITGB8,
SLC7A2, CBX7, CYP1A1, SPRY4, LOC100131691, GBP2, DZIP3, ANKRD46, SLC16A10, HPCAL1, H1-0, PDE2A, KRT27, PRTG, MYB, RAB8B, TMEM38B, DRC8, LIMA1, MYADM, PHF11, NCOA5, LOX, COL6A3, GARS1,
LOC730102, SNUPN, IL12RB2, SUMF1, ATP8B2, CDKN1A, SLC36A1, RAP2A, MANEAL, CLTRN, GASK1B, ANKRD39, THAP10, PSMA7, PGM1, HIPK3, PSPH, VOPP1, ADAMTS1, HTR2B, CBX6, DNAI3, LINC02249, RPL18, OSBPL5,
CYB561D1, FLRT3, KCNAB1, ENTPD4, BBS5, TMEM150C, NEIL2, GPC6, ARHGEF3, TFPI2, NBEA, ANKH, SPATA20, P2RX4, POLR3G, HSD17B6, CDKN1B, PEX19, VXN, BMP7, NFATC2, PTGR2, MED28, ABHD13, MAP1B,
FHDC1, S100A16, PI15, TPK1, SLCO5A1, GLDC, RBM11, TOM1L1, NPY1R, BCL7A, PPP1R2, ORAI3, TAB2, LCP2, DCLRE1B, IL17RD, DLC1, BMS1, ARID5B, NR5A2, PIGH, KIF3A, SOCS5, PI4K2A, FRMD8,
DCP2, RAB20, EXTL1, MMD, CORO2B, MDGA2, RPGRIP1L, GBP1, SLC2A10, WDR76, PLAT, STK17B, PLS1, CNIH3, ARL4C, PRKACB, RIOX2, NGFR, GRAMD4, PAPSS1, SRPX2, HTATIP2, RBM34, ARMC8, NPTX2,
NEGR1, C11orf96, WARS1, PRSS35, AKAP12, SERPINB7, HEY1, RELL1, MGP, PPIL1, MAP3K9, SOBP, IL1RAP, DUSP6, IL13RA2, TMTC4, E2F7, PARS2, ZNF680, MGAM, TCN1, PPP3CA, ELMO1, REXO4, KLHL15,
ROBO2, ADGRG6, RRAS, FZD2, IL20RB, ZNF30, MPDZ, TTC39C, NCKAP5, TTC39A, KICS2, RBM14, FGFBP3, ARNT2, PLEKHA7, PERP, NCAPD2, PATL1, TMEM64, NDE1, F2RL1, KLHL28, IER5L, DIPK1A, MSC,
LMNB1, NFE2L3, PTPRG, LMX1A, PTPN11, IFT74, H2AC6, MAOB, CORO2A, COL6A5, SERPINI1, GFOD1, PEMT, IL7, DNAJA4, PPP1R9A, TNFAIP1, IL15, SYT14, CHST14, ZCCHC2, YPEL2, NIPSNAP2, ACOT12, SINHCAF,
INSIG1, CCL20, RUSC1, DNM1, ANG, NUDT19, PCYOX1L, TMC6, MID1, PLAGL1, EXOSC6, HGSNAT, ZNF432, AKT1S1, HSPD1, ITK, KLHL12, TSHZ1, SPINK1, ERI2, FASTKD4, P2RX7, MAML1, FMN2, TUBE1,
STIMATE, PARD6B, SUSD6, AMN1, HLA-DQB1, GLIS2, USF3, KCNAB2, PRICKLE2, GPR137B, IDI2-AS1, RNF111, PLSCR4, NHERF1, CBX3, SOX13, ATXN1L, UHRF1, CEBPG, GAS7, RHOJ, FITM2, SRPRA, PHEX, TEX9,
LOC100190986, SUPT4H1, NEDD9, BICDL1, FBXL4, CRIM1, SLC19A2, BEND5, MIPOL1, CRIP2, CAPN3, COL4A2, MCOLN3, SURF1, JPT2, OTUD3, SLC45A2, LOC647323, RABGEF1, SERPINE2, HIPK1, PRC1, RASD2, PRSS12, TBC1D2
